# LJP009 HCC515 24H-JNK-IN-5A-1.11

Organism: Homo sapiens
Source: Enrichr library LINCS L1000 Chem Pert
Set type: genes differentially expressed after treatment with a drug or compound
Resource: https://clue.io/

Up-regulated or higher (31):
MYBL1, KIF20A, TRIM14, NRN1, ITGA6, AURKA, KRT17, EPHA2, YKT6, SDC2, PODXL, CBR3, GRB10, DMAC2L, RPL39L, NLRP2, CCN1, ERAP2, PDE2A, FOSL1, COL4A2, KIF14, CAVIN1, ADIPOQ, ACSL1,
LMO4, TIMP3, RRS1, PLK1, THBS1, RGCC

Down-regulated or lower (48):
- ADAMTS5 (ADAM metallopeptidase with thrombospondin type 1 motif 5)
- ASS1 (argininosuccinate synthase 1)
- BAD (BCL2 associated agonist of cell death)
- CA1 (carbonic anhydrase 1)
- CD44 (CD44 molecule (IN blood group))
- CDH11 (cadherin 11)
- CEACAM6 (CEA cell adhesion molecule 6)
- CLCA1 (chloride channel accessory 1)
- DCN (decorin)
- DPYSL3 (dihydropyrimidinase like 3)
- DTNA (dystrobrevin alpha)
- FERMT1 (FERM domain containing kindlin 1)
- GATA6 (GATA binding protein 6)
- GJA1 (gap junction protein alpha 1)
- GSTA4 (glutathione S-transferase alpha 4)
- KCNJ2 (potassium inwardly rectifying channel subfamily J member 2)
- KRT19 (keratin 19)
- LIPG (lipase G, endothelial type)
- MYC (MYC proto-oncogene, bHLH transcription factor)
- NUPR1 (nuclear protein 1, transcriptional regulator)
- OLFM4 (olfactomedin 4)
- PDGFRA (platelet derived growth factor receptor alpha)
- PROM1 (prominin 1)
- PRSS8 (serine protease 8)
- PTGIS (prostaglandin I2 synthase)
- PTPRD (protein tyrosine phosphatase receptor type D)
- RGS2 (regulator of G protein signaling 2)
- RGS4 (regulator of G protein signaling 4)
- RGS5 (regulator of G protein signaling 5)
- RHOBTB3 (Rho related BTB domain containing 3)
- S100A9 (S100 calcium binding protein A9)
- S100P (S100 calcium binding protein P)
- SATB2 (SATB homeobox 2)
- SELENBP1 (selenium binding protein 1)
- SERPINA1 (serpin family A member 1)
- SLC15A2 (solute carrier family 15 member 2)
- SLC25A36 (solute carrier family 25 member 36)
- SLC26A3 (solute carrier family 26 member 3)
- SLC38A1 (solute carrier family 38 member 1)
- STC2 (stanniocalcin 2)
- TRAF5 (TNF receptor associated factor 5)
- TSPAN5 (tetraspanin 5)
- TTC3 (tetratricopeptide repeat domain 3)
- VAV3 (vav guanine nucleotide exchange factor 3)
- VCAM1 (vascular cell adhesion molecule 1)
- VCAN (versican)
- VSNL1 (visinin like 1)
- ZFPM2 (zinc finger protein, FOG family member 2)
